# bromocriptine-2007

Organism: Homo sapiens
Source: Harmonizome dataset CMAP Signatures of Differentially Expressed Genes for Small Molecules
Set type: small molecule perturbation
Association: gene-small molecule associations by differential expression of gene following small molecule perturbation
Measurement: gene expression by microarray

Increased expression (99):
PTCRA CR1 LILRB2 GNG7 TNFAIP6 PHYH TGM5 SDC2 PECAM1 TREM1 CYTH1 NINJ1 THBS1 GALC SLC67A1 PPP1R16B OCEL1 CCL20 SLC16A10 MT2A PDE3B PLA2G7 SPTAN1 CSGALNACT1 SAT1
CTSB TSPAN31 SEL1L3 BLTP1 SH2D2A HLA-DMA TIMP1 MARF1 ADGRG3 SRD5A1 FTH1P5 CREM RNF19B BCL3 MT1E PDE4B POLD4 STAT4 PTPRC MAFB FLRT2 DNAH17 TNFRSF21 LITAF IL1R1
DUS4L CD38 APOLD1 ARL4C H2AC6 EPB41L3 CCNG2 CYRIB SIPA1L1 DOCK4 MX2 SAMSN1 ADD3 CD55 SMOX CDK19 RAB31 CDKN2C PPARD DECR1 CER1 WIPI1 KYNU CBLB PLSCR1
ARNT FAM13A STXBP1 HLA-DRA MEF2C CHN2 SH3BP5 CD86 CD58 STX5 FTH1 ANXA1 CDS2 AXL ASAH1 MCTP2 RIN3 PDE4D SLC26A2 IL10RB COL4A2 GPR183 PLCB1 IFI30

Decreased expression (100):
FAM216A, MAK16, BATF3, CCDC86, HIRA, CISH, SDF2L1, TWNK, SLCO4A1, ABCE1, HRAS, DDX10, NDUFAF4, CA2, AHSA1, PUS7, PFDN2, LAS1L, ZNF8, MTHFD1, PRTN3, SCO2, PFAS, ADGRA3, PCSK7,
DNAAF2, DDX56, WDR12, PRDX4, NOC3L, CTPS1, PUS1, RRP9, SLC17A9, PUM3, UTP6, SPR, SLC39A14, SLC29A2, ACACA, PSAT1, KLHL21, MYC, LAMP5, PSTPIP2, NOL6, HSPB1, GNL3, DEXI, NUP93,
WDR3, DIP2A, IDH3A, EXOSC5, SPP1, NOLC1, PWP2, RPIA, PES1, KBTBD11, EIF2B3, POLR3K, REXO4, MRTO4, IFRD2, LGR4, CHST12, MAPKAPK5, NOC4L, RPP40, IRF8, MYBBP1A, SLC39A4, UBE2NL, ENTR1,
ENDOG, NTHL1, DDX21, ANKRD40, LRP3, MRPL4, CAD, CBR1, TIMM13, KCNN2, CCNA1, POLR1G, ZNF593, EBNA1BP2, CBS, MRPL12, WDR46, FARSA, TAF4B, PPAN, RUVBL1, FUT4, NIP7, C8orf33, ADRB2
